Set: Brimonidine_SNU-1
Species: Homo sapiens
Database: Harmonizome dataset Tahoe Therapeutics Tahoe 100M Perturbation Atlas
Description: Brimonidine perturbation in SNU-1 cell line (Tahoe Therapeutics)
Set type: drug perturbation
Association: gene-drug perturbation associations by differential expression of gene following drug perturbation
Measurement: gene expression by RNA-seq

Increased expression (100):
- RBMS3 (RNA binding motif single stranded interacting protein 3)
- CITED2 (Cbp/p300 interacting transactivator with ED-rich tail 2)
- B3GALT1 (beta-1,3-galactosyltransferase 1)
- PDE4B (phosphodiesterase 4B)
- NFAT5 (nuclear factor of activated T cells 5)
- IMMP2L (inner mitochondrial membrane peptidase subunit 2)
- EGFR (epidermal growth factor receptor)
- PKM (pyruvate kinase M1/2)
- PDE4D (phosphodiesterase 4D)
- GBE1 (1,4-alpha-glucan branching enzyme 1)
- FOXP1 (forkhead box P1)
- HDAC9 (histone deacetylase 9)
- EEF1A1 (eukaryotic translation elongation factor 1 alpha 1)
- EFNA5 (ephrin A5)
- POTEF (POTE ankyrin domain family member F)
- DPYD (dihydropyrimidine dehydrogenase)
- ENO2 (enolase 2)
- DLG1 (discs large MAGUK scaffold protein 1)
- EZR (ezrin)
- TJP1 (tight junction protein 1)
- SHC1 (SHC adaptor protein 1)
- NBEA (neurobeachin)
- SOX6 (SRY-box transcription factor 6)
- RHOA (ras homolog family member A)
- TXNRD1 (thioredoxin reductase 1)
- INPP4B (inositol polyphosphate-4-phosphatase type II B)
- ENOX1 (ecto-NOX disulfide-thiol exchanger 1)
- ADAM10 (ADAM metallopeptidase domain 10)
- PCBP2 (poly(rC) binding protein 2)
- NPAS2 (neuronal PAS domain protein 2)
- ERO1A (endoplasmic reticulum oxidoreductase 1 alpha)
- AGAP1 (ArfGAP with GTPase domain, ankyrin repeat and PH domain 1)
- GCNT1 (glucosaminyl (N-acetyl) transferase 1)
- FLNB (filamin B)
- TTC28 (tetratricopeptide repeat domain 28)
- GLI3 (GLI family zinc finger 3)
- LDHA (lactate dehydrogenase A)
- RBPJ (recombination signal binding protein for immunoglobulin kappa J region)
- EXOC6B (exocyst complex component 6B)
- SMYD3 (SET and MYND domain containing 3)
- SDK1 (sidekick cell adhesion molecule 1)
- PRELID2 (PRELI domain containing 2)
- ZBTB20 (zinc finger and BTB domain containing 20)
- N4BP2L2 (NEDD4 binding protein 2 like 2)
- CSF1 (colony stimulating factor 1)
- TBC1D5 (TBC1 domain family member 5)
- EVI5 (ecotropic viral integration site 5)
- APLP2 (amyloid beta precursor like protein 2)
- PTPRG (protein tyrosine phosphatase receptor type G)
- TCF7L2 (transcription factor 7 like 2)
- CPED1 (cadherin like and PC-esterase domain containing 1)
- CAMK1D (calcium/calmodulin dependent protein kinase ID)
- CAMKMT (calmodulin-lysine N-methyltransferase)
- SCD (stearoyl-CoA desaturase)
- PDIA3 (protein disulfide isomerase family A member 3)
- MLLT10 (MLLT10 histone lysine methyltransferase DOT1L cofactor)
- PIWIL1 (piwi like RNA-mediated gene silencing 1)
- TTC3 (tetratricopeptide repeat domain 3)
- CCND1 (cyclin D1)
- CRIM1 (cysteine rich transmembrane BMP regulator 1)
- GPHN (gephyrin)
- BNIP3L (BCL2 interacting protein 3 like)
- CD47 (CD47 molecule)
- MYO5A (myosin VA)
- MACROD2 (mono-ADP ribosylhydrolase 2)
- ASCC3 (activating signal cointegrator 1 complex subunit 3)
- PRDX2 (peroxiredoxin 2)
- MGAT5 (alpha-1,6-mannosylglycoprotein 6-beta-N-acetylglucosaminyltransferase)
- HIVEP2 (HIVEP zinc finger 2)
- NFIA (nuclear factor I A)
- MBNL1 (muscleblind like splicing regulator 1)
- PHLDA1 (pleckstrin homology like domain family A member 1)
- BNIP3 (BCL2 interacting protein 3)
- GLS2 (glutaminase 2)
- GLI2 (GLI family zinc finger 2)
- RPL3 (ribosomal protein L3)
- TSC22D1 (TSC22 domain family member 1)
- KTN1 (kinectin 1)
- EGLN1 (egl-9 family hypoxia inducible factor 1)
- MLLT3 (MLLT3 super elongation complex subunit)
- CYB5B (cytochrome b5 type B)
- SPATS2L (spermatogenesis associated serine rich 2 like)
- HSPD1 (heat shock protein family D (Hsp60) member 1)
- NQO1 (NAD(P)H quinone dehydrogenase 1)
- ASPH (aspartate beta-hydroxylase)
- SLC38A2 (solute carrier family 38 member 2)
- AHCYL2 (adenosylhomocysteinase like 2)
- BCKDHB (branched chain keto acid dehydrogenase E1 subunit beta)
- NCEH1 (neutral cholesterol ester hydrolase 1)
- RERE (arginine-glutamic acid dipeptide repeats)
- EEF2 (eukaryotic translation elongation factor 2)
- TRERF1 (transcriptional regulating factor 1)
- CACNB4 (calcium voltage-gated channel auxiliary subunit beta 4)
- IBTK (inhibitor of Bruton tyrosine kinase)
- RABGAP1L (RAB GTPase activating protein 1 like)
- NUP58 (nucleoporin 58)
- TAC4 (tachykinin precursor 4)
- KIF5C (kinesin family member 5C)
- MYCBP2 (MYC binding protein 2)
- SBF2 (SET binding factor 2)

Decreased expression (100):
- HSPA5 (heat shock protein family A (Hsp70) member 5)
- PTMA (prothymosin alpha)
- TPT1 (tumor protein, translationally-controlled 1)
- TMSB4X (thymosin beta 4 X-linked)
- AHNAK (AHNAK nucleoprotein)
- RPLP1 (ribosomal protein lateral stalk subunit P1)
- RPL35A (ribosomal protein L35a)
- ACTG1 (actin gamma 1)
- RPL34 (ribosomal protein L34)
- HSP90B1 (heat shock protein 90 beta family member 1)
- KDM3A (lysine demethylase 3A)
- RBM39 (RNA binding motif protein 39)
- ARL6IP1 (ARL6 interacting reticulophagy regulator 1)
- HNRNPA2B1 (heterogeneous nuclear ribonucleoprotein A2/B1)
- RPL13A (ribosomal protein L13a)
- RAD21 (RAD21 cohesin complex component)
- MKI67 (marker of proliferation Ki-67)
- RPS24 (ribosomal protein S24)
- HDLBP (high density lipoprotein binding protein)
- RPL12 (ribosomal protein L12)
- RSL1D1 (ribosomal L1 domain containing 1)
- NAMPT (nicotinamide phosphoribosyltransferase)
- RPL19 (ribosomal protein L19)
- RPLP2 (ribosomal protein lateral stalk subunit P2)
- NAP1L1 (nucleosome assembly protein 1 like 1)
- RPS27A (ribosomal protein S27a)
- RRBP1 (ribosome binding protein 1)
- RPL4 (ribosomal protein L4)
- TM4SF1 (transmembrane 4 L six family member 1)
- NAV2 (neuron navigator 2)
- RPL31 (ribosomal protein L31)
- GARS1 (glycyl-tRNA synthetase 1)
- MYL12B (myosin light chain 12B)
- ZFAND3 (zinc finger AN1-type containing 3)
- HMGB1 (high mobility group box 1)
- HNRNPH1 (heterogeneous nuclear ribonucleoprotein H1)
- NCKAP1 (NCK associated protein 1)
- ABI1 (abl interactor 1)
- CAMTA1 (calmodulin binding transcription activator 1)
- ARFGEF2 (ARF guanine nucleotide exchange factor 2)
- VIM (vimentin)
- WSB1 (WD repeat and SOCS box containing 1)
- RPL26 (ribosomal protein L26)
- ANKRD10 (ankyrin repeat domain 10)
- S100A6 (S100 calcium binding protein A6)
- RPS8 (ribosomal protein S8)
- MARCHF6 (membrane associated ring-CH-type finger 6)
- HMGB2 (high mobility group box 2)
- STAT1 (signal transducer and activator of transcription 1)
- CALM2 (calmodulin 2)
- RAB1A (RAB1A, member RAS oncogene family)
- MIS18BP1 (MIS18 binding protein 1)
- TMSB10 (thymosin beta 10)
- RPS29 (ribosomal protein S29)
- ARID4B (AT-rich interaction domain 4B)
- NUCKS1 (nuclear casein kinase and cyclin dependent kinase substrate 1)
- RPS23 (ribosomal protein S23)
- FUS (FUS DNA/RNA binding protein)
- RPS19 (ribosomal protein S19)
- RPS16 (ribosomal protein S16)
- ANLN (anillin, actin binding protein)
- TNFRSF11B (TNF receptor superfamily member 11b)
- RPS25 (ribosomal protein S25)
- HJURP (Holliday junction recognition protein)
- HNRNPK (heterogeneous nuclear ribonucleoprotein K)
- OGA (O-GlcNAcase)
- RPL32 (ribosomal protein L32)
- RPS6 (ribosomal protein S6)
- RPL36A (ribosomal protein L36a)
- SEC24D (SEC24 homolog D, COPII component)
- TOP2A (DNA topoisomerase II alpha)
- PARP4 (poly(ADP-ribose) polymerase family member 4)
- GOLGA4 (golgin A4)
- PJA2 (praja ring finger ubiquitin ligase 2)
- RPL37A (ribosomal protein L37a)
- RPL7A (ribosomal protein L7a)
- TPX2 (TPX2 microtubule nucleation factor)
- RPS13 (ribosomal protein S13)
- RPS11 (ribosomal protein S11)
- SF3B2 (splicing factor 3b subunit 2)
- TRA2A (transformer 2 alpha homolog)
- ZNF292 (zinc finger protein 292)
- SRP14 (signal recognition particle 14)
- UBQLN1 (ubiquilin 1)
- GNB1 (G protein subunit beta 1)
- HSPH1 (heat shock protein family H (Hsp110) member 1)
- KLF6 (KLF transcription factor 6)
- YWHAB (tyrosine 3-monooxygenase/tryptophan 5-monooxygenase activation protein beta)
- RPL9 (ribosomal protein L9)
- RPS3 (ribosomal protein S3)
- ST13 (ST13 Hsp70 interacting protein)
- CTNNB1 (catenin beta 1)
- EWSR1 (EWS RNA binding protein 1)
- MKLN1 (muskelin 1)
- CENPF (centromere protein F)
- JUN (Jun proto-oncogene, AP-1 transcription factor subunit)
- RTN4 (reticulon 4)
- RPL38 (ribosomal protein L38)
- STAU1 (staufen double-stranded RNA binding protein 1)
- ELF2 (E74 like ETS transcription factor 2)
